linc1328 experiment 72
Mus musculus, LncRNA2Target, expression changes after lncRNA knockdown or overexpression

Genes that go up (1009):
1700013H16Rik, 1700025G04Rik, 2610008E11Rik, 2810449D17Rik, 2900097C17Rik, 3110035C09Rik, 5031439G07Rik, 9430027B09Rik, A930004D18Rik, Aacs, Aatk, Abcb6, Abhd5, Abhd8, Acadl, Acer3, Acp2, Acp3, Acsl4, Acsl6, Actg1, Actr5, Acvr2b, Adam11, Adamts15,
Adamts8, Adarb1, Adat1, Adcy2, Adgrl2, Adk, Aff3, Agbl5, Agpat3, Ahsa2, AI661453, Ajuba, Ak3, Akap9, Akt3, Alox5, Amer1, Ammecr1l, Ank, Ankrd13b, Ankrd27, Ankrd40, Ap1s3, Apbb1, Apex2,
Arf3, Arhgap18, Arhgap22, Arhgap27, Arhgap6, Arhgdig, Arhgef19, Arhgef26, Arhgef40, Arhgef5, Arid1b, Arid2, Arid3b, Arl4c, Armcx1, Armcx2, Armcx3, Armcx4, Armcx6, Arnt2, Arrb1, Arxes1, Asap2, Asphd2, Atad1,
Atcay, Atp2b1, Atp8a2, B230217C12Rik, B3galt1, B3gnt5, B4galnt1, Bahcc1, BC017158, Bcar1, Bcl11a, Bcl11b, Bcl2, Bcl7c, Bend3, Bex2, Bin1, Bmp2, Braf, Brsk2, Btbd17, Btbd7, C230098O21Rik, C3ar1, Ca14,
Ca4, Cacfd1, Cachd1, Cacna1g, Cadm1, Calcr, Calcrl, Camk4, Cand1, Cand2, Cap2, Carmil1, Casp3, Cass4, Cbl, Cbx2, Ccdc28b, Ccdc50, Ccdc89, Ccn3, Ccnjl, Ccno, Cd24a, Cda, Cdc14a,
Cdca7l, Cdh10, Cdh19, Cdk14, Cdk2ap1, Cebpa, Cep170, Cers4, Cfap299, Cfap418, Cgrrf1, Chd6, Chd7, Chst15, Cilk1, Clasp1, Clcn4, Clcn5, Cldn5, Cldn6, Clip1, Clip3, Clvs2, Cmtm8, Cnih2,
Cnksr3, Cnnm3, Cnnm4, Cnppd1, Cnpy4, Cntfr, Cntnap2, Coa3, Cobll1, Col22a1, Col8a2, Col9a3, Colec12, Commd7, Comp, Cpne7, Cpsf6, Cracd, Crb2, Creb1, Crip2, Crispld1, Crls1, Crmp1, Csnk1d,
Csnk1g2, Csnk2a2, Cst6, Ctdsp1, Cthrc1, Ctnnbip1, Ctps2, Ctxn1, Cuedc1, Cul4a, Cxadr, Cyfip2, Cyria, Cysltr1, D230018H15Rik, D430019H16Rik, Dab1, Dach1, Dbn1, Dbndd1, Dcaf12l1, Dcbld2, Dcun1d1, Ddr1, Dennd11,
Dennd2a, Dennd2d, Dennd4a, Depdc1b, Dgcr2, Dhrs3, Dhrs4, Dhx15, Diaph2, Dnajb11, Dnajb5, Dnlz, Dnmt3a, Dnmt3b, Dock11, Dpcd, Dpysl4, Dusp26, Dusp4, Dusp6, Dusp7, Duxbl1, Dynll1, Dzip1l, E2f5,
E2f6, Eef1d, Efcab7, Efna2, Efnb2, Efnb3, Efr3a, Eif1b, Eif4e3, Eif4g3, Eif4h, Eif5a2, Elavl3, Elof1, Elovl2, Elovl4, Emb, Emc8, Emilin3, Eml1, Eml3, Endov, Enho, Enpp1, Enpp2,
Epb41l5, Epha1, Epha7, Eps15, Erap1, Erbb2, F11r, Fads2, Fam120b, Fam131b, Fam13a, Fam171a2, Fam171b, Fam174b, Fam181b, Fam199x, Fat1, Faxc, Fbp1, Fbxl12, Fbxl14, Fbxl20, Fbxo21, Fbxo25, Fbxw17,
Fbxw4, Fbxw8, Fer1l4, Fgd2, Fgf13, Fgf15, Fgf5, Fgfr1, Fign, Fip1l1, Fjx1, Fkrp, Flna, Flt1, Flywch1, Fmnl2, Fnd3c2, Fndc3c1, Fndc4, Fndc5, Foxb1, Foxn3, Foxo1, Foxp1, Fras1,
Frmd3, Frmpd1, Frzb, Fut10, Fxn, Fzd2, Fzd3, Fzd6, Galnt10, Galnt14, Galnt16, Galnt3, Galr2, Gas6, Gatm, Gba2, Gbe1, Gbp9, Gdap1l1, Gdf1, Ggt7, Glcci1, Gli3, Glis2, Glrx5,
Gm3500, Gm5458, Gm9927, Gpc1, Gpr162, Gprc5c, Gprin1, Gpsm1, Gramd1c, Grb10, Grhl2, Grik5, Grip1, Grk2, Gsdme, Gspt1, Gtf2i, Gtf2ird2, Gulp1, H1f0, H2-Q10, H2-Q2, H2-Q8, H2bc27, Hacd3,
Has2, Hdgf, Hdgfl3, Hectd1, Hecw2, Hes6, Hip1, Hmgb3, Hmgcs1, Hmgn2, Hmox2, Hnrnpll, Homer1, Homer2, Homez, Hook1, Hrh1, Hrh3, Hsd17b11, Hsd17b12, Hspa12b, Hunk, Idi1, Ifit3b, Ifngr1,
Ift22, Ift54, Igdcc3, Igf1r, Igf2bp3, Igsf1, Igsf9, Igtp, Iigp1, Il33, Ilk, Ing4, Inpp5e, Inpp5f, Inppl1, Ints15, Iqce, Iqgap1, Irgm1, Irgm2, Irs1, Ism1, Isyna1, Itgb5, Itm2c,
Jade2, Jakmip2, Jph1, Jph3, Katnal2, Kcnj3, Kcnk1, Kcnmb4, Kctd12b, Kdf1, Kdm2b, Kdm6b, Khdrbs1, Khk, Kif1a, Kif1c, Kif21a, Kif3b, Kif5c, Kiz, Klf6, Klhdc2, Klhdc3, Klhdc7a, Klhl18,
Klhl21, Klhl23, Krabd3, Kras, Krtcap3, Ktn1, L3mbtl3, Lcp1, Lemd3, Lgi2, Lhfpl4, Limd2, Lin28b, Llgl1, Lmo4, Loricrin, Loxl3, Lpar2, Lpar4, Lpar6, Lpl, Lratd1, Lratd2, Lrfn3, Lrfn4,
Lrp2, Lrp3, Lrrc4, Lrrc49, Lrrc8a, Lrrc8b, Lrrc8c, Lrrfip2, Lrrk2, Lrrn1, Lrrn4, Lsr, Lum, Lypd6, Lysmd2, Lzts2, Madcam1, Madd, Magel2, Mal2, Map3k5, Map7d1, Mapk12, Mapk4, Mapk8ip1,
Mapk8ip2, Mapkap1, Mapre2, Marchf8, Marveld2, Marveld3, Matk, Mboat1, Mdk, Mecom, Med12, Med25, Mef2a, Megf6, Megf8, Meis3, Mettl16, Mettl9, Mex3c, Mfap3, Mfap3l, Mfap4, Mfsd2a, Mib1, Mid1ip1,
Mlkl, Mmgt1, Mmp15, Mmp25, Mns1, Mnx1, Mogat2, Moxd1, Mpdz, Mpped1, Mpped2, Mrc2, Ms4a4d, Mszf78, Mtch1, Mtcl2, Mtcl3, Mthfd2l, Mtmr2, Mtmr4, Mxra7, Myb, Mycl, Myh10, Myl12a,
Mypop, Nabp2, Nap1l2, Nat8l, Nav1, Ncan, Ncoa2, Necab2, Nectin1, Nectin2, Nefl, Nefm, Nell2, Nes, Nf1, Nfasc, Nherf1, Nin, Nkd1, Nme3, Nnat, Noa1, Nodal, Notch2, Npas1,
Nr1h3, Nr2c1, Nr2f6, Nr6a1, Nrcam, Nrxn1, Nsmf, Ntn3, Ntrk2, Nudt11, Nudt19, Nudt9, Nxnl2, Obi1, Ocln, Ogfr, Ogfrl1, Olfm1, Ophn1, Or5af1, Or8b1d, Otud7a, Otx2, Ovca2, Pacsin3,
Pafah1b2, Panx1, Paqr4, Pard3, Parp8, Patj, Pbx1, Pbx3, Pcbp4, Pcdh18, Pcdh8, Pclaf, Pcsk2, Pcsk9, Pde10a, Pde5a, Pde7a, Pdlim3, Pdlim7, Pdzrn3, Peg3, Peli2, Pes1, Pfkm, Pgap4,
Pgm2l1, Pgm5, Pgrmc2, Phactr1, Phactr3, Phf6, Phip, Phldb1, Pid1, Piezo2, Pik3c2a, Pim2, Pithd1, Pitpnm1, Pitx2, Pkd1l1, Pkig, Plcg2, Plch1, Plcl2, Plekha1, Plekha5, Plekhg2, Plekho1, Plin4,
Plppr2, Pls3, Plscr3, Plxnb1, Pmaip1, Pnpla2, Podxl, Polr2m, Pom121, Pou3f1, Pou3f3, Pphln1, Ppm1l, Ppp1r14c, Ppp2r5d, Ppp4r4, Prdm8, Prepl, Prg4, Prickle1, Prkacb, Prmt2ip, Prom1, Prps2, Prr36,
Prrg3, Prrg4, Prss50, Prtg, Psme4, Psors1c2, Ptbp2, Ptchd4, Pten, Ptk2, Ptp4a2, Ptpn13, Ptpn14, Ptpn9, Ptprd, Ptprm, Ptprn, Ptpru, Pxdc1, Pxdn, Qsox2, Rab13, Rab19, Rab20, Rab28,
Rab33a, Rab34, Rab38, Rai1, Ralgps2, Ramp2, Rapgef5, Rassf2, Raver2, Rbm15b, Rbm4, Rbpms2, Rcbtb2, Reep2, Rerg, Retreg1, Rflnb, Rfxap, Rgl1, Rgl3, Rgs10, Rgs12, Rgs2, Rhbdd2, Rhno1,
Rhobtb1, Rhpn2, Rimkla, Rmnd5a, Rnf103, Rnf130, Rnf144a, Rnf145, Rnf217, Rnpepl1, Ro60, Rpl5, Rps6ka2, Rrad, Rragb, Rragd, Rspo1, Rtl6, Rtl8c, Rtn2, Rtn3, Rtn4rl1, S100b, Sall2, Sall3,
Sart3, Satb1, Sbk1, Scamp1, Scin, Scn2b, Sdc2, Sdk2, Sdr42e1, Sel1l3, Selenop, Sema3e, Sema4c, Sema5a, Sema6a, Sema7a, Sephs1, Septin3, Septin6, Septin8, Serpini1, Sertad4, Sesn3, Sestd1, Setd7,
Setmar, Sfrp2, Sfxn4, Sh3bp2, Sh3gl3, Sh3pxd2b, Sh3rf2, Shd, Shisa7, Shroom2, Siah1a, Sik3, Simc1, Sirpa, Six5, Skil, Slc12a5, Slc13a4, Slc16a10, Slc16a11, Slc16a13, Slc16a2, Slc16a3, Slc1a3, Slc22a23,
Slc23a2, Slc25a10, Slc25a24, Slc25a47, Slc27a2, Slc27a3, Slc2a6, Slc30a7, Slc32a1, Slc33a1, Slc35b4, Slc35d3, Slc35f1, Slc38a1, Slc39a10, Slc43a1, Slc46a3, Slc6a15, Slc7a3, Slc7a7, Slc7a8, Smad3, Smarca1, Smarca2, Smarce1,
Smco4, Smim10l1, Smim48, Smo, Smpd1, Smpd3, Sncb, Snhg14, Snn, Snrpb, Snrpn, Snurf, Snx19, Snx27, Snx9, Soat1, Sort1, Sox11, Sox4, Sp8, Spata13, Spats2l, Spcs2, Speg, Spin2c,
Spire1, Spns1, Spon1, Sppl2b, Spsb4, Spta1, Sptb, Spty2d1, Sqle, Srek1ip1, Srf, Srrm3, Ssbp3, Ssh2, St3gal2, St3gal5, St6gal1, St7, St8sia3, St8sia4, Stag2, Stard10, Stard7, Stbd1, Stim1,
Stk16, Stk26, Stk39, Stmn3, Stmn4, Stx16, Stx18, Stx7, Stxbp6, Sv2a, Syt11, Syvn1, Tab2, Tbc1d12, Tbc1d4, Tbc1d5, Tbx21, Tceal8, Tcerg1l, Tcf12, Tcf7, Tcf7l1, Tcfl5, Tdrd3, Tead2,
Tenm3, Tent5a, Tesk1, Tet3, Tgif2, Tgtp1, Thbs3, Thbs4, Thumpd1, Tial1, Tlcd3a, Tlcd3b, Tmc7, Tmed8, Tmem121, Tmem130, Tmem132a, Tmem140, Tmem145, Tmem150a, Tmem158, Tmem164, Tmem167, Tmem184c, Tmem198b,
Tmem200a, Tmem238, Tmem254, Tmem35a, Tmem38a, Tmem42, Tmem47, Tmem54, Tmem59l, Tmem65, Tmem80, Tmem88, Tmod2, Tnfrsf19, Top2b, Tox3, Traf5, Trib1, Trib2, Trim12a, Trim12c, Trim32, Trim33, Trim44, Trio,
Trip6, Trmt9b, Tro, Trpc3, Trpc4ap, Tsc22d3, Tspan12, Tspan18, Tspan33, Tspan5, Tspan7, Tspoap1, Tspyl3, Ttc32, Ttyh3, Tub, Tuba1a, Tubb6, Ube2d1, Ube2e1, Ube2j1, Ube2k, Ube2l6, Ube2r2, Unc119b,
Unc45a, Unc5a, Usp31, Usp47, Utp3, Vamp8, Vangl2, Vash2, Vat1l, Vezf1, Vps36, Vsig10, Vstm2l, Wars2, Wasf1, Wdpcp, Wdr26, Wnk2, Wnt5b, Wt1, Xpo7, Ypel1, Zbtb34, Zbtb37, Zc3h12c,
Zcchc12, Zcchc14, Zcchc18, Zcchc3, Zdbf2, Zdhhc2, Zdhhc21, Zfand3, Zfhx3, Zfp219, Zfp251, Zfp358, Zfp422, Zfp423, Zfp467, Zfp518a, Zfp608, Zfp612, Zfp644, Zfp647, Zfp687, Zfp748, Zfp768, Zfp770, Zfp781a,
Zfp783, Zfp821, Zfp862-ps, Zfy1, Zfyve9, Zic2, Zmynd11, Zmynd8, Zswim6

Genes that go down (545):
Slc25a36, Cd1d1, Mybl2, Rbmxl2, Pcsk6, Tsks, Zfp704, Zbtb32, Tesk2, Prx, Pmel, Ntn1, Ngfr, Cacul1, Sult6b1, Tanc1, Pecam1, Slc9b1, Lox, Kdm3a, Cltb, Socs3, Stat6, Gtsf1l, Echdc2,
Hhex, Cd9, Tead4, Vwf, Urah, Jam2, Cpsf4l, Prr13, Dnajc21, Vdac1, Sox15, Tfcp2l1, 4930519F09Rik, Zbtb44, Tdrd12, Fam25a, Epas1, Plac8, Dnmt3l, Ceacam1, Plpp3, Ddx43, Pnpo, Qtrt1, Hal,
Pdgfa, Sh3gl2, Dhx16, Thpo, Gprc5a, Sh3bp1, Amhr2, Cenpp, Irak3, Pdha1, Rpl39l, Epb41l4a, Hexb, Enox1, Anxa8, Cdc5l, Cavin2, Polr1c, Tent5c, Igsf21, Hspb8, Ooep, Dus2, Dennd10, Hpdl,
Adap1, Lncenc1, Baz1a, Dbf4, Rhoq, Tprn, Rwdd2a, Plxdc1, Ndufb11b, Stat3, Ubd, Npl, Ak7, Sec23a, Hmces, Plekhb1, Phf11d, S100a13, Slc29a1, Mlh3, Mif4gd, Tubb2b, Lrrc34, Ndufb4, Serpina3m,
Glod5, Klf3, Etnk2, Asns, Slc25a12, Tfpi, Tns3, Mpc2, Mpc1, Klf8, Ctnnal1, AU018091, Pramel13, Plekha4, Mylpf, Hsp90aa1, Alpk3, Cyb5r4, Fgfr4, Capn5, M1ap, Glb1, Zfp970, Dppa4, Dennd2c,
Trim25, Rmnd5b, Fbxo2, Fnip1, Rhox6, Acsbg3, Asf1b, Zfp296, Fabp3, Rpp25, Usp48, Rpusd1, Shmt1, Aplp1, Acrbp, Ly75, Gpr160, Cep55, Slc25a20, Dppa2, Tmem40, Gja4, Bcl6, Fbxo5, Cdt1,
Idh3g, Gabbr1, Serpinb1a, Gjb5, Pcx, Aqp3, Hck, Porcn, Hnf1a, Pradc1, Rfx2, Tasor, Kxd1, Ccnd3, Septin2, Tigar, Lynx1, Nfatc2ip, Tfap2c, Pex39, Smtnl2, Avpi1, Nkx6-3, Kctd6, Prdm16,
Nabp1, Phf11a, Plpp1, Snupn, Mpp1, Fblim1, Calml4, Psph, Chrna9, Polr3gl, Serpine1, Nfu1, Ssbp4, Gsta3, Mtf2, Mtfr2, Ptx3, Mras, Gcnt2, Tex19.1, Napepld, Nup62cl, Nrp2, Slc25a13, Itpka,
Slc35d2, LOC631287, Sigirr, Rps6kl1, Pex16, Ephx2, Selenbp2, Slc67a1, Emc2, Aldh3b1, Nlrp4f, Ncoa3, Itgb7, Bmp4, Hspb1, Cpt1a, Gjb3, Klf2, Gsta4, Ttc39b, Nmd3, Uchl4, Mtln, Ifitm7, Znf41-ps,
Alg13, Rest, Gpx4, Pced1b, Tbc1d10b, Ifitm3, Zfp607a, Pgam2, Tstd3, Rbm47, Rnf17, Laptm5, Dusp1, Macroh2a1, Rarres1, Stk38, Ntpcr, Serpinb6c, Map2k3, Etfrf1, Cyct, Tmem64, Cpne5, Jak3, Nr5a2,
Elf3, Csrp2, Rhox9, Gm2381, Zfp640, Tekt1, Wscd2, Frrs1, Pla2g5, Lama1, 2310022A10Rik, Plekhd1, Esrrb, Mindy1, Chchd10, Exosc5, Ranbp17, Slc7a6os, Itsn2, Trap1a, Mtus1, Hccs, Tm7sf3, As3mt, Triml1,
Gbx2, Pycard, Klf4, Fam178b, Kdm5c, Col4a2, Mia, N4bp3, Ildr1, Pdlim1, Tdh, Mpdu1, Abcb4, Bcap29, Ankrd35, Sdcbp2, Polr2e, Tnip2, Septin1, Rnf125, Sh3tc1, Ube2w, Kif23, Vangl1, Tbx3,
Niban1, E130202H07Rik, C3, Ada, Tnfrsf21, Cisd3, Helb, Naprt, Erf, Id4, Lonrf1, Rnf34, Enah, Ppp1r18, Slc22a7, Aire, Tulp2, Pmm1, Sdr39u1, Trim2, Accsl, Best2, Gna14, Jade1, Gorab,
Mvp, Map4k1, Xrcc5, Lrrc2, Whamm, Vcpkmt, Dyrk3, Lap3, Casz1, Zfp42, Mmrn2, Fntb, Scarb2, Bdh2, Grtp1, Noxred1, Blnk, Mag, Plscr1, Dgka, Mycn, Amacr, Rilpl2, Ass1, Cdk5rap1,
Mettl5, Cox18, Stag3, Spn, Hapln3, Cdc42ep2, Sgk2, Gtf2e1, Eif2s2, Tle6, Bdh1, Ddc, Esco2, Zfp57, 2410006F04Rik, Wdr13, Skap2, Cdyl2, Tet1, Xrcc4, Vegfc, Kank3, Arl5c, Ulk1, Tsc22d1,
Lck, Galnt6, Impa2, Cenpm, Dpys, Paics, Fbxo22, Atmin, Gfpt2, Stra8, AI467606, Il6st, Cd79b, Styxl2, Ccnb1ip1, Atp5mf, Ifitm2, Syce1, Anapc10, Cdc42ep4, Lactb2, Rinl, Pias2, Hexim2, St13,
Rabggta, Eef1akmt2, Ubxn2a, Nlrx1, Syap1, Ncam1, Zfand1, Slc34a3, Lefty2, Alpl, Dedd2, Sox2, Acsl1, Sod2, Nphs1, Phlda2, Lifr, Nr0b1, Acp6, Adam9, Ash2l, Gm17066, Tmem263, Gpa33, Bicral,
Stmp1, Cradd, 2210409E12Rik, Padi4, Nf2, Tex14, Bcl3, Sap25, Cbfa2t2, Acap1, Dapp1, B4galnt4, Adam19, Hsd3b7, Kit, Myo1g, Dhodh, Eprn, Dppa3, Pcolce2, Epha4, Slc52a3, Ggta1, Lima1, Acacb,
Yes1, Inpp5d, Coq9, Gdf3, 1700084J12Rik, Mageb16, Nos1, Cebpzos, Cobl, Tom1, Ndrg4, Fzd5, Nkain4, Marc2, Scfd2, Arid5b, Zswim1, Smagp, Pde2a, Kank2, Klhl13, Ly6g6d, Slx1b, Nkx6-2, Tbc1d13,
Slc12a8, Psma8, Zfp984, Dlgap3, Apoa2, Krt17, Ubl3, 1810030O07Rik, Pex11b, Itgae, Zfp459, Kat6b, Osmr, Klf5, Prcd, Gpsm3, Dnah8, Ckb, Spata31d1a, Id1, Morc3, Enpp4, Iqcg, Icam1, Cyp2s1,
Ifitm1, Mrps16, Dennd4b, Syngr1, Acot9, Notch4, Trim13, Fgf17, Tcl1, Aifm2, Tgm1, Slc17a9, Calcoco2, Gna15, Platr26, Twf1, Khdc3, Htra1, Pfkp, Dmtn, Pcolce, Zfp819, Manba, Thtpa, Fbxo15,
Csad, Nmnat2, Mpv17l2, Cfp, Mapt, Mov10, Pdk1, Serpinb6d, Itpk1, Akap1, Kdelr3, Morc1, 2310043M15Rik, Tet2, Blvra, Dppa5a, Zfp710, Slc39a11, Arhgap9, Gpx2
